Set: Mitoxantrone (dihydrochloride)_NCI-H1573
Species: Homo sapiens
Database: Harmonizome dataset Tahoe Therapeutics Tahoe 100M Perturbation Atlas
Description: Mitoxantrone (dihydrochloride) perturbation in NCI-H1573 cell line (Tahoe Therapeutics)
Set type: drug perturbation
Association: gene-drug perturbation associations by differential expression of gene following drug perturbation
Measurement: gene expression by RNA-seq

Increased expression (100):
- PDE4D (phosphodiesterase 4D)
- THSD4 (thrombospondin type 1 domain containing 4)
- LMO7 (LIM domain 7)
- PTPRM (protein tyrosine phosphatase receptor type M)
- SLTM (SAFB like transcription modulator)
- EGFR (epidermal growth factor receptor)
- PM20D1 (peptidase M20 domain containing 1)
- PITPNC1 (phosphatidylinositol transfer protein cytoplasmic 1)
- PDLIM5 (PDZ and LIM domain 5)
- DOCK5 (dedicator of cytokinesis 5)
- SCEL (sciellin)
- INTS6 (integrator complex subunit 6)
- SEMA3C (semaphorin 3C)
- LRBA (LPS responsive beige-like anchor protein)
- PHLDB2 (pleckstrin homology like domain family B member 2)
- AKAP13 (A-kinase anchoring protein 13)
- EFNA5 (ephrin A5)
- ERRFI1 (ERBB receptor feedback inhibitor 1)
- MCL1 (MCL1 apoptosis regulator, BCL2 family member)
- HIVEP2 (HIVEP zinc finger 2)
- SIPA1L1 (signal induced proliferation associated 1 like 1)
- ELL2 (elongation factor for RNA polymerase II 2)
- MYOF (myoferlin)
- NFKB1 (nuclear factor kappa B subunit 1)
- SHANK2 (SH3 and multiple ankyrin repeat domains 2)
- RAD51B (RAD51 paralog B)
- TANC2 (tetratricopeptide repeat, ankyrin repeat and coiled-coil containing 2)
- GRAMD1B (GRAM domain containing 1B)
- IMMP2L (inner mitochondrial membrane peptidase subunit 2)
- MCTP1 (multiple C2 and transmembrane domain containing 1)
- CEMIP (cell migration inducing hyaluronidase 1)
- FNDC3A (fibronectin type III domain containing 3A)
- LPP (LIM domain containing preferred translocation partner in lipoma)
- HSP90AA1 (heat shock protein 90 alpha family class A member 1)
- BCAR3 (BCAR3 adaptor protein, NSP family member)
- DSPP (dentin sialophosphoprotein)
- DSCAM (DS cell adhesion molecule)
- VCL (vinculin)
- ARIH1 (ariadne RBR E3 ubiquitin protein ligase 1)
- TRIP12 (thyroid hormone receptor interactor 12)
- ASPH (aspartate beta-hydroxylase)
- SMYD3 (SET and MYND domain containing 3)
- MACF1 (microtubule actin crosslinking factor 1)
- ATP11A (ATPase phospholipid transporting 11A)
- RALGAPA2 (Ral GTPase activating protein catalytic subunit alpha 2)
- MYO1E (myosin IE)
- EXT1 (exostosin glycosyltransferase 1)
- HOMER1 (homer scaffold protein 1)
- MAML3 (mastermind like transcriptional coactivator 3)
- ZSWIM6 (zinc finger SWIM-type containing 6)
- LAMA4 (laminin subunit alpha 4)
- ATP2B1 (ATPase plasma membrane Ca2+ transporting 1)
- VEGFC (vascular endothelial growth factor C)
- MAP4K4 (mitogen-activated protein kinase kinase kinase kinase 4)
- ABL2 (ABL proto-oncogene 2, non-receptor tyrosine kinase)
- SPAG9 (sperm associated antigen 9)
- NEDD4L (NEDD4 like E3 ubiquitin protein ligase)
- SLC38A2 (solute carrier family 38 member 2)
- SMAD2 (SMAD family member 2)
- USP34 (ubiquitin specific peptidase 34)
- GPRC5A (G protein-coupled receptor class C group 5 member A)
- VMP1 (vacuole membrane protein 1)
- SAMD4A (sterile alpha motif domain containing 4A)
- DOCK1 (dedicator of cytokinesis 1)
- ANXA1 (annexin A1)
- CCSER1 (coiled-coil serine rich protein 1)
- SIK3 (SIK family kinase 3)
- CD55 (CD55 molecule (Cromer blood group))
- HSPA8 (heat shock protein family A (Hsp70) member 8)
- VPS13B (vacuolar protein sorting 13 homolog B)
- ATF6 (activating transcription factor 6)
- NSUN6 (NOP2/Sun RNA methyltransferase 6)
- SUMF1 (sulfatase modifying factor 1)
- TRAPPC9 (trafficking protein particle complex subunit 9)
- MYO1D (myosin ID)
- ITGB1 (integrin subunit beta 1)
- FAF1 (Fas associated factor 1)
- FNDC3B (fibronectin type III domain containing 3B)
- EXOC6B (exocyst complex component 6B)
- TNFAIP8 (TNF alpha induced protein 8)
- RAPGEF2 (Rap guanine nucleotide exchange factor 2)
- FOXP1 (forkhead box P1)
- BIRC3 (baculoviral IAP repeat containing 3)
- ETS1 (ETS proto-oncogene 1, transcription factor)
- EIF2AK2 (eukaryotic translation initiation factor 2 alpha kinase 2)
- MTHFD2L (methylenetetrahydrofolate dehydrogenase (NADP+ dependent) 2 like)
- CAV1 (caveolin 1)
- PTK2 (protein tyrosine kinase 2)
- BMP6 (bone morphogenetic protein 6)
- FBXL17 (F-box and leucine rich repeat protein 17)
- JMJD1C (jumonji domain containing 1C)
- IGF1R (insulin like growth factor 1 receptor)
- MBNL1 (muscleblind like splicing regulator 1)
- TBC1D8 (TBC1 domain family member 8)
- TEAD1 (TEA domain transcription factor 1)
- ASAP1 (ArfGAP with SH3 domain, ankyrin repeat and PH domain 1)
- TBC1D5 (TBC1 domain family member 5)
- MIPOL1 (mirror-image polydactyly 1)
- BABAM2 (BRISC and BRCA1 A complex member 2)
- RABGAP1L (RAB GTPase activating protein 1 like)

Decreased expression (100):
TXNRD1, ERO1A, GAPDH, NDRG1, TMSB10, SEMA4B, HSP90B1, AKR1C1, NAMPT, LOC112694756, HSPA5, TBC1D22A, TPT1, H1-0, PKM, SEC61G, TMEM165, RBPJ, FTH1, PTMA, SLC38A1, PTGS2, B2M, EIF1, TPI1,
LAMC2, FTL, RPL35A, HLA-B, PGK1, ZMYND8, RPLP1, MYL12A, RAB1A, BZW1, RPL34, PDIA3, RPS24, S100A9, RPS3, KRT18, GNPDA1, KDM2A, EYA2, ANKRD10, WDR45B, CAMTA1, IFI6, HM13, RPL37A,
LAMB3, BTG1, RPS12, P4HB, EGR1, DDX17, ENO1, AGR2, KDM3A, RPS8, LPCAT2, ATP1B1, S100A10, S100A11, RPL23, UBC, HDLBP, RPS6, CST3, RPS21, KRT8, GM2A, S100A6, SCD, PRRC2C,
KRT7, RSF1, CANX, NGLY1, SEPTIN2, KDM5B, GNAS, WSB1, PLOD2, RPS25, BBX, RAP1B, ASH1L, BRWD1, HOOK2, HNRNPU, IER3, OGA, RABGEF1, HLA-A, RAB6A, NDE1, ELF3, CP, YEATS2
